# CPC019 A375 6H-cvf-csc-7 brd-a32595718-10.0

Organism: Homo sapiens
Source: Enrichr library LINCS L1000 Chem Pert
Set type: genes differentially expressed after treatment with a drug or compound
Resource: https://clue.io/

Up-regulated or higher (11):
EPS8 FAM149B1 HYAL4 MELK NIPSNAP1 NPBWR2 NR0B1 NR2F6 PNLIPRP2 RARB ST3GAL6

Down-regulated or lower (1):
- HLA-DMA (major histocompatibility complex, class II, DM alpha)
